# GSE166315_1_v_0_docetaxel_mouse

Organism: Mus musculus (genes given as human orthologs)
Source: Harmonizome dataset RummaGEO Drug Perturbation Signatures
Set type: drug perturbation
Association: gene-drug perturbation associations by differential expression of gene following drug perturbation
Measurement: gene expression by RNA-seq

empty vector rescued integrin î²3 kockout pymt bo1 cells treated dmso rep [b3ko strain background c57bl/6 murine breast cancer (luminal b like) {beta}3 knockout retroviral rescue (pmx) 24hr vs human integrin î²3 rescued kockout pymt bo1 cells treated dtx rep [b3ko hb3 strain background c57bl/6 murine breast cancer (luminal b like) {beta}3 knockout retroviral rescue functional (hî²3) 10nm docetaxel 24hr (RummaGEO, )

Increased expression (951):
DGKA, MAGI3, EPB41L4A, ERC2, SELP, STX11, LARP1B, FEZ2, SLC25A48, CLDN1, FNIP2, SAMTOR, DYNC1H1, SDHAF2, AREL1, GPSM2, TMEFF2, RHOA, SEC62, GLT8D2, NOLC1, FILIP1L, TUBB6, PDLIM1, TATDN2,
MYO1C, NFATC2, RAB11FIP5, TJAP1, OIT3, NRG1, LTAP1, FIG4, CKAP2, BLNK, ABCA7, MAP1LC3B, PKP2, CHST7, FRRS1, TENT5B, TTC12, CCSER1, WBP1L, AFF4, PGD, RRAGC, SRP72, CCDC86, COMMD3,
KCNQ5, DPYSL3, GLIPR1, DCTN4, SLC6A4, FSCN1, PSD, PPP1R15A, BSCL2, MRPL45, PEG10, TMCC1, TRIM11, SMTNL1, SORD, HACD4, ARID3A, GYG1, TRIM7, NFATC1, IRS2, TIPARP, ATP6V1A, GXYLT2, FAS,
VEGFD, SLC48A1, TMEM127, RNF169, ITGB4, PGAM1, CALM1, CS, SCMH1, ABCB1, MAP6, C11orf68, LPIN1, TUFT1, RSBN1, DDX21, PDZD8, AHCYL1, CDC42EP2, DUSP7, EPHX1, GADD45A, MTMR10, NIBAN2, SERINC3,
DCAF4, CCN1, CELF2, DDIAS, DAG1, XDH, PSRC1, TNFAIP3, ZFPM2, PDCD11, ARHGAP31, RAB30, PLA2G4A, KLC1, CAV1, VPS37B, CA13, WDR81, TEX15, DUSP18, SGMS1, ARHGAP1, TSC22D2, FBXW9, SEC14L5,
WDR31, CAPN2, PLEKHO2, ENDOD1, MCU, CLDN12, ATP6V0D1, ACOX1, AMOTL2, HS1BP3, THRB, RNF11, MATN1, FAM161B, HIP1R, SAMD4A, BTG2, ZNF462, FABP5, TDRKH, IDS, N4BP1, USP32, MRGPRE, ARFGAP3,
MASP1, ITM2B, NUAK2, GNS, CHAC1, MAP3K14, PITPNM1, FBXL20, AGAP1, IMPACT, HECTD3, NEK5, NCOA1, SEMA3E, FRMD6, TNPO2, CERS6, HBEGF, RAP2B, FMN1, RAB40C, ANKRD1, CD80, KLF2, DTX3L,
MTARC2, FAM180A, PARVA, ABHD4, RHOD, AFAP1L2, TUBA1C, ITGA3, NXN, GTSE1, SERPINB2, TGFBR2, TMED8, EPHA4, SH3BP2, PLIN2, SPIRE1, S100A3, KLHDC8A, MFSD11, LRATD2, TRAF4, OXR1, KLHL42, AFF1,
DOCK10, RESF1, STK4, KLF7, NCOA3, TNFRSF10B, SERPINE1, USP4, RC3H1, ARFGEF2, HAS1, CPPED1, MAPKAPK3, S100A13, SYNE3, STEAP1, MXI1, GOLGB1, PARP14, HK1, TMEM131L, TTC7B, CD47, CDA, ARK2C,
SCEL, CRYBG1, ORAI2, CORO1B, MINPP1, RSU1, FAM241A, ATG9B, ZC3H14, PTPN22, CBLN2, FRMD8, CXADR, IKZF2, NCAM1, OXSR1, LTC4S, CASTOR2, PARD3, HYAL1, ZNF750, CCN2, MIDEAS, SAMD9L, STAMBPL1,
METTL27, ZNF365, TOM1, TJP2, ATF3, EPPK1, DNM2, MARCHF5, CEP162, POMT2, LAT2, CNN2, HSP90AA1, PAK3, SLC23A2, LAMP1, KLKB1, SH3BP5, NEXMIF, NRDC, IDE, KLHL26, ZBTB38, EDA2R, SYT17,
EOGT, TAP1, PRRC2B, MYO6, FOXO3, CPNE2, ATG2A, ADAM12, WWC2, LRP1, LATS2, LRP5, STAM, CELF5, GTF2H1, ESR1, KLRG2, ZHX2, ISG20, UGDH, HTRA1, PTER, SOBP, DTX4, KIF5C,
PDRG1, ZC3HAV1, UGCG, FAT2, B3GNT3, PTEN, CPT1A, PON2, DLK2, ADD3, ME2, MAPRE2, SVIL, S100A11, LECT2, PON3, SACK1H, TBX15, LOXL4, SUOX, PTCHD4, SHANK2, AMPD3, SHROOM4, PAK2,
TULP4, TNK2, PHLDA3, CTSD, PTP4A3, RUSC2, KCNK12, PHACTR4, DIP2B, MGAM, PDCD6IP, NTN4, UTP14A, EPHA2, CD274, SLC66A3, CARHSP1, PMP22, APP, MFSD1, DYRK3, CHKA, COBLL1, PIDD1, C1RL,
DHCR24, LPCAT2, CEP170B, PGPEP1, B2M, NPEPPS, DNAJC13, ACOT9, HIPK1, AKAP12, ADAMTSL5, CALCOCO1, ARHGAP23, AK5, NAT9, ATP6V1B2, GBF1, ARHGAP35, SH3D19, PTGS2, INTS3, ST3GAL2, LZIC, TMEM74, CCK,
BABAM2, ITGAV, FAM120A, MAP4, NOP14, ADAR, UTP20, WASHC5, EYA1, SIDT2, NRK, AJUBA, ADRB2, ARAP2, GCHFR, RASAL2, CDKN1A, RAB7A, MCUB, LPIN3, IL7, TSPAN12, DHX37, RAB3B, ZNF516,
AK3, DUSP3, PLTP, RHOB, PTK2B, MARK3, SYT1, NDRG1, TAPBP, SPHK1, KIDINS220, NANOS1, PWWP3B, ATG2B, PRKX, MREG, CTNNA1, RIGI, STYK1, RASSF5, SULF2, SRGAP3, PMAIP1, SH3GLB1, NPC1L1,
SPIRE2, MAP3K20, KLK8, EGR1, WASHC2C, CCND2, NBAS, FNDC3B, USP24, PSEN1, CENPE, LRRK1, DENND10, HMOX1, SBNO2, STON2, SLC19A2, SPNS2, JUNB, ALDH4A1, TMEM184B, TUBA1B, COL7A1, SLC4A11, FBLN2,
MTSS1, TSPAN15, TMEM72, DLST, NPC1, SPART, KLF4, CPOX, TRNP1, IGSF11, ANKRD13C, AMIGO2, TBC1D2, PLCL1, TPD52, ECM1, MPRIP, TRIM16, SLTM, SDCBP2, PHF3, GABARAP, BMP2K, TP53INP1, COL12A1,
PCDH17, CPLANE1, MAPRE3, WNK1, ITGB7, EPG5, MAN2B1, MROH1, MYO10, MINDY1, PLEC, PDGFC, NFKB2, PIERCE1, GDNF, IDH1, RMC1, ITGB3, C3AR1, FLCN, SAMD12, IGF2BP2, TIGIT, CNOT1, CIPC,
RIOK3, SQSTM1, TDRD7, CCNG1, UCK2, VPS8, DUSP10, ARHGEF18, ZMAT3, CHRNB1, MLH3, AP3D1, UTRN, ENC1, BPTF, PRSS23, JMJD1C, DDB1, INO80C, CAVIN1, ASAH2, WNT9A, PRRG4, SOAT1, GNA15,
KRR1, KLF5, JUND, ARHGEF10, METTL26, POLK, SNX30, PRPS2, CGNL1, LPCAT3, PLD2, HBP1, CRIM1, GASK1B, GNPTAB, NFIA, MYH9, COA5, VIPAS39, ADAM19, IGSF3, OSTF1, NECTIN4, EVPL, PABPC1,
SEMA3C, TIMP2, GBA1, PTPN14, PCNX1, SNPH, PERP, NR3C1, GADD45B, PTPRK, MSLN, MSN, MCM3AP, LIMA1, SEC24D, JDP2, BASP1, P3H2, NUMB, AXL, TRIM2, GATM, CNTNAP5, RFLNB, PDLIM5,
ITSN2, DTNA, RHBDF2, PFKFB3, PTTG1IP, DAAM1, ANKRD50, TRIM25, SNCG, PLXNA1, MAFF, HDGF, DDAH1, WDR35, FCF1, EHD1, RRAS2, ROBO3, CDC42BPG, NOCT, DAPP1, C15orf62, TNFAIP1, ARHGAP10, PLAAT3,
EXOC7, ARVCF, ELOVL7, ATOSB, ITPR2, PLCL2, ERCC5, CUBN, LGMN, PLEKHB2, VMA21, HCFC1R1, KIF21A, SUSD6, ODC1, KLK10, DDX24, NECTIN1, PCDH19, PCDH18, NPC2, OTUD3, PARP12, CCL5, EPB41L5,
LTV1, EEIG2, FBXL2, FLNB, TCIRG1, UAP1L1, TMEM150A, ZNFX1, SSH3, SESN2, CAST, CARD10, BCAR1, PODNL1, PIM1, LDLRAD4, RNF14, RBMS2, NLRC5, CTXND1, CRCT1, IRF2BPL, ZDHHC9, CSF1, SH3BGRL2,
ZFAND2A, MCOLN2, SPTAN1, EPB41L3, PKP4, AK4, ABCC1, DENND2C, FLRT2, AIF1L, SLC38A7, SLC39A6, TOM1L1, CDC34, NOL4, HAVCR2, ARFGEF3, TUBB3, PLGRKT, FOXF2, ACTB, EPB41L2, GGTA1, SPNS3, PRUNE2,
ARAP1, MTCL2, SKAP1, ZFYVE1, PALLD, DEF6, PATJ, STARD13, CCL2, PPP2R5B, ACP3, LRRC8D, FAM13B, SELENOM, TOR1AIP2, BCAP29, FHDC1, SMPDL3B, WNT7A, SLC26A1, STAP2, GDF15, VPS33A, MPP7, ELF4,
SYNRG, MXD4, MAN2B2, AQP5, MSX2, ZC3H11A, MDM2, FLII, RPP25, ARL14EP, ARHGEF17, KIF13A, GLMP, JAK1, TTLL7, KHDRBS3, PAWR, JADE1, THBS1, GJA1, ARHGAP21, KDM7A, PPM1E, TCAF2, MFHAS1,
SIPA1L1, RAPGEF3, VPS53, LSS, FADS3, RGS16, SMTN, SLC37A3, RABGEF1, APLN, LPP, DOCK5, GNE, MYOF, ZFP36L1, NRAS, DHRS9, STEAP2, FHIP1A, GPR68, ALOXE3, CPNE8, RFX7, DESI1, PLXNB2,
DCXR, AEN, XPNPEP1, TPP1, CNDP2, PLOD2, PABPC4, CAD, FOSL2, BID, CD68, SEMA4F, PKD1L1, SEMA4B, TUBB4B, ATP6V1D, SRGAP2, LHFPL1, ERFE, TAP2, NHS, PLEKHA7, CREBL2, WIPI1, ANKRD13A,
PLK2, ITPRID2, DMXL2, TMEM40, CGN, ANKRD12, PGBD5, TBC1D12, CDH2, EI24, ARC, BBC3, CDC42BPB, AHNAK2, STX3, TUBA1A, PEA15, CPSF2, LRRC28, MCC, CNNM2, CCN4, FTL, EHD4, STRBP,
TSPAN7, PIP5K1A, NBEAL2, TRAF3, SH3BP4, OAS3, JCAD, DSTN, MICAL2, ACTN1, SCRN1, ZSWIM4, DUSP16, GSN, APAF1, CSNK1G1, PARP10, OTUD1, PIK3CB, EMP1, GLUD1, HGS, PIEZO1, CPEB1, SMCR8,
RAB11FIP1, MYC, EXOC4, TNS3, CPEB2, PLCXD2, AHNAK, HECTD2, RAPGEF2, TNFRSF9, WWC1, AK1, FOSL1, TUBB, PRR13, CYB561A3, RELA, MAF, GPRC5A, GPR137B, FAT1, NES, GRK5, FOXO1, TMEM43,
WDR7, OGA, SH3PXD2A, VGLL3, RFK, FGD3, PDCD4, TCF20, MIP, RGS12, CXCL12, SYK, SLC2A6, SLC39A13, HGSNAT, PSCA, SGSM2, AMMECR1, RND1, FXYD1, TGFA, ATG13, CDC42BPA, BAZ1A, PRICKLE1,
CYSTM1, FGFBP1, CCDC186, PHLDB2, ZBTB42, CELF4, RAI14, HSPG2, LIF, TBC1D9, MAML2, RNF115, SLC9A1, DST, ATXN10, EDA, ITPRIPL2, USP19, UBE2R2, TPST2, ZNRF2, APC, CKMT1B, ACKR3, RELB,
ABTB2, CD81, CAPN1, PMM1, SEMA6B, SLC18A1, PIP5K1C, LASP1, ARHGEF5, TMCC3, LRRC20, FAABTP, VPS13C, FRAT2, ANXA3, SRGAP1, GARIN1B, UNC13D, OSBPL9, SHB, TENT5A, CYLD, FAM171B, RNF213, KLF9,
TOB1, PRKCI, AFDN, PLEK2, TBC1D8, MAP3K7, PROCR, PNRC1, CTSA, SNX2, ELOA, LGALS9, METTL21A, ANO3, PTPRJ, DGLUCY, INKA2, IFRD1, PARD6B, PIK3R5, EEF2, CAVIN2, IP6K3, FMNL1, SPSB1,
NFKBIA

Decreased expression (1669):
GSR, TMEM87B, SPRY4, LPAR6, INTS7, ACAT1, TSPAN2, RWDD2B, FBXW2, TANC2, CHST1, PRP4K, KIF26B, IRF2BP2, PASK, DUSP9, COL4A5, SLC16A1, WDHD1, STOM, MAD1L1, DCAF1, PIGG, HDAC4, GATA3,
UBA2, PAIP1, MLLT3, UNG, GAS2, C4orf46, RSF1, HRH1, MYPOP, ANAPC4, MYO5B, COL6A3, PTPN6, MCM3, HDHD5, SANBR, FAM89B, BAZ1B, AGFG1, MCM7, TTC39B, METTL4, TMCC2, ID4, TRIM28,
HYLS1, CEMIP, ANKRD49, BACE1, NDFIP1, C1QTNF12, TMPO, SAE1, TRIM66, NUP133, IRF2BP1, EML2, PALB2, PLA2G7, BLOC1S3, H3-3B, RAB11B, PDE3B, KIF7, CYTIP, C6orf89, RAB7B, KHNYN, CBX1, ZNF367,
SLC25A11, TMED1, SCG3, COPG1, ESYT3, H2AC4, LIN9, ST3GAL5, GALNT18, SUMF2, RHBDD3, LBH, UBE2T, PTCHD1, HEATR5A, TSSC4, KLHDC10, WHRN, PLAUR, BAP1, PLOD1, AQP8, RASSF3, HHIP, PDK1,
TCF19, CCDC136, POLD1, PCBP4, KATNB1, ZNF646, SYNPO, SUV39H1, CBLB, PLK1, NPTXR, EFNB2, CYB561, RFC3, TIMELESS, WDR54, TTC5, RAB6A, CENPK, SUN1, PAFAH1B2, ALCAM, STRADA, MPZL1, RELCH,
CREB3L2, EVL, MAPK8, RIC8B, XRCC5, DCAF8, SELENOO, NIBAN1, TRPM4, ATP10A, NXPH3, ZNF782, SHMT2, VDAC2, CD248, NEK7, PPP1R37, AMOT, PRMT1, UBE2S, SLC6A9, TLN2, TUSC1, RALGDS, NUDT3,
TBL1XR1, FBLN1, CCDC127, HAUS7, ADGRL3, PEX6, QTRT2, ADH7, NSL1, H1-2, PTPRM, PTPN3, EMP2, XNDC1N, ARHGAP6, KCTD1, AGFG2, EFNA5, PIGX, NSMF, INTS4, RBBP4, MMRN1, ADPGK, WDR73,
DEK, PSPC1, TES, ALDH5A1, BCLAF1, SRPK1, EGR2, RAD54L, CNNM4, RNF121, TAPT1, TARBP1, PLPPR2, RNF122, LYRM4, FAM53A, RAF1, PDXK, NCAPG2, ATE1, INSYN1, KAT7, TMTC4, PTPDC1, WTAP,
BRCA1, FOXRED2, AGRN, ERI2, ZNF76, GALNT4, LMAN1, SLC22A15, IRX3, MMS22L, SMYD5, CDK14, PLAT, DACT3, PYGO1, PRDM1, OAT, AREG, MAP2K3, QPCT, ADAMTS7, TMEM186, TLE2, ANKH, PBX3,
FZD3, NNT, NCAPD2, POLH, NDC1, MAP1A, IQCE, LVRN, LANCL3, SLC4A7, KIF13B, H1-5, PCLAF, TMEM9, IRF8, SLC16A11, PRDM11, NIPSNAP2, NRARP, GPRASP2, NTN1, EPRS1, IKZF5, CAVIN3, RBM12,
EXOSC8, JAK2, CCAR2, CNTROB, H2AX, MEF2A, PPFIA1, CERK, CDC6, FANCB, SNN, LGALS7, MARCKS, GOLGA7B, IMPA2, RIMS2, SNX25, TSC22D1, NASP, TNFAIP8, SUCLG2, ACVR2B, KLHL9, RRP1B, NHERF2,
FARS2, SSPN, ARPP21, RHOV, SIX4, TLNRD1, ATP5F1C, RAPGEFL1, RPA1, ABCA2, TADA1, KIF4A, ETV5, EFCAB11, ARHGAP42, GPR146, PRRX1, THTPA, MEX3A, ERRFI1, POLG, CRTAP, TDRD3, BMPR1A, METTL3,
ALDH1A3, FIGNL1, SLC6A6, ATP6V0E2, ABCB7, PCNA, VAV3, PADI4, OPA3, HMGCR, CIMAP1C, CLCN4, KCNH5, AMELX, PCDH9, SEPTIN9, EIF2AK4, FOXK2, ARID5A, VEGFA, TUBGCP3, KBTBD7, PAPSS1, CLEC1B, SKP2,
DPH6, HHAT, COTL1, PHOSPHO1, SSR1, GDF11, SDR39U1, CTTN, SGK1, SEMA6D, VENTX, RNF157, ASB1, SEC24C, MXD3, NOTCH3, TTYH2, TOR4A, NGRN, NSMCE4A, NEFL, MTAP, SUV39H2, CHST3, ABCB9,
ANKRD27, ATXN7L3, MTHFD1L, POLD3, PDE7A, INHBB, DONSON, DOCK8, SREK1, NEIL3, HMGXB4, EVA1B, RAD51C, ZFP36L2, PDZD4, B3GLCT, TMEM94, C5orf15, PROKR1, SERPINF1, WDR13, SH3KBP1, RECQL, ITGA8, PDE1B,
CYTH3, RAB34, GPM6A, TCF3, TNNT2, SBF1, SRRM4, CARF, SLC16A10, MAN2A1, ATP8A1, MMP10, B4GAT1, NEMP2, NEFM, YIPF6, C8orf58, SUPT16H, PPM1M, SPHK2, CCDC88C, STRN4, TK1, NEMP1, MESD,
NUCKS1, NAGLU, MRPS6, MANEA, SARS2, OCLN, CCDC97, CDK16, PDZRN3, BAMBI, FMNL3, ZNF260, TGM3, PCBP3, THAP2, SH3PXD2B, GAS7, LARP4B, GPA33, CDC14A, ST8SIA4, KDELR1, TLE6, AKAP8, TRAF5,
ZC3HAV1L, ZNF428, ULK2, ABHD2, CHAF1B, PRXL2A, LSP1, HSPB8, FANCD2, F2RL1, SLC7A5, GGA2, SBK1, SEPTIN2, PGM1, SACK1F, PIGN, PDXP, BMP5, CCNA2, RCN2, CTNNBIP1, IER5L, NGLY1, EPN2,
MAP3K10, CD200, DENND4B, AOPEP, METRN, GTPBP10, RHBDF1, CCN5, MELK, IRX1, PODXL, SCFD1, PLEKHA3, RIOK1, VIPR1, KCNN4, B4GALT1, STYX, TCF7L2, NGEF, JAK3, OIP5, ERCC2, CLMN, RRM1,
SPAST, CTSB, SLCO5A1, ACSL3, IL18RAP, FAM168B, HAPLN4, TSPAN4, CEBPG, BTBD2, SMC1A, POFUT2, GPBP1, SMAD5, USP40, TINF2, PADI2, ENOX1, DZIP3, PRKACA, TTYH3, SLC20A1, PFAS, SAP30L, ARL5A,
C1orf159, USP11, STX2, PELI3, SLC35B3, MORF4L2, ECD, LTBP4, SCARA5, RTL1, RAB11FIP4, DYSF, CASP2, KCNJ12, ST6GALNAC4, B4GALT2, FNBP1L, NPR3, MAN1C1, SEMA5A, MOSMO, NDC80, PLEKHH3, SLCO4A1, FBXW11,
PHF1, PRKAR2B, ZNF574, PTPN13, IL33, MEGF6, DCAF7, TDRP, ZNF24, TRIP13, ABTB3, CADM4, TRIM47, SLC25A29, ST6GAL1, NR2F6, LTBR, GTPBP1, TRAK2, ZNF629, NAP1L4, C18orf54, FKBP5, MAD2L1, ATAD2,
RAD18, SPIN4, ZNF771, GSTCD, SPP1, PACRG, NR1D2, GARRE1, ARHGEF25, FEN1, TAF1, TACC2, POMGNT1, CORO1A, PLXNA2, COQ2, GSK3A, HES1, MTSS2, SLC30A5, HAS2, UCKL1, ALDH16A1, ATP2B1, SARDH,
KNTC1, RAD54B, SERPINE2, PTMS, POFUT4, PAQR4, MARVELD1, SPIDR, CHST15, VSIG4, SLC9A2, CEP72, UTP15, SEMA4C, BLM, KLHL13, ANAPC5, CYFIP1, STMN1, LYRM9, SELENOW, FAM111A, DLX1, ZDHHC1, BTBD17,
SLC25A40, CEP41, UNC5A, DSCC1, STYXL2, PLET1, RYBP, USP49, FH, MGP, HACD3, GALNT10, IL16, TINAGL1, GLP1R, PKIG, NAB2, ADSS1, ZNF503, MAN2A2, DDOST, KCTD15, EFL1, MPHOSPH9, TMEM185B,
ZNF444, NSUN4, NEIL1, EPB41L1, ACTR1B, TOPBP1, PLOD3, DCK, SEC11A, OAF, C1orf216, IPO11, RIN2, TMX4, CLN6, ING4, BTC, NAP1L5, PHF19, PLCE1, ASPH, PPP4C, TGIF2, FRMD4A, KRT13,
PACC1, SKIC2, HERC3, PATE3, IRX2, FZD7, LGR6, MGST1, TRIB2, MGME1, BTD, LAYN, ADAMTS14, SAMD1, SLF1, MBTPS1, APLP2, HIP1, GLDN, ORAI3, AHCY, LIMD2, ZFP41, SHF, GFRA1,
TKT, MSH6, PRPF40B, TMEM109, PKMYT1, KLHL5, SHC2, IKZF1, DUSP2, B4GALNT4, GPC1, MTCH1, RP2, FUT8, ETAA1, FUOM, XRCC2, DHFR, TMEM117, TIAM1, MTX3, TIA1, RPS6KB1, COL6A1, U2AF1L4,
CSGALNACT1, EPHB4, PODXL2, POLR3E, OXNAD1, CYB5R5, ANGPT1, PANK2, ENTREP1, FANCC, SLC30A9, GPRIN3, CASK, RNF227, DHX34, CCNE2, PGM2L1, POU3F2, ZDHHC8, ILF3, SYDE2, EPCIP, COL8A1, MAP7, SYNGR1,
ECHS1, SEMA6A, SEMA3A, SLC39A14, BMP1, CENPH, RFC5, ZCCHC3, PTPA, TMEM260, RNASE1, CIAPIN1, RAD54L2, COL18A1, ADO, ARMC5, WFDC3, DLG1, P3H4, PARP2, SEMA7A, ZRANB3, AGK, TMEM201, ANKRD40,
LMAN2, FOXN2, KIF18A, MEX3B, SPDYA, COG7, DISP2, CSPG4, DAAM2, RCBTB1, RTN2, NCK2, PLK4, GRAMD1B, ANKRA2, FADD, URI1, OAZ2, THSD4, THBS2, HIRIP3, TAFA1, ZNF48, SDHD, MARCHF4,
SEMA3F, ZWILCH, PRPF31, TFDP1, SS18, CORO1C, POMT1, BTBD1, LIG1, GRIA1, ABHD16A, CCNE1, PPAT, HDAC9, POLD2, PTK7, BNC1, MSI2, FBXO45, CDKN2D, INPP5F, TBL2, SMPD1, SLC14A1, SPG7,
CPNE7, PRMT3, ESCO2, MCM5, ZNF146, BRCC3, CD300LB, KSR1, ZNF746, RUSF1, CAPN10, TDP2, ANKLE1, KMT5C, KCTD12, LURAP1L, GNL3L, RASSF8, PLEKHA5, CASP3, GORAB, GID4, HTRA3, KNL1, HAO1,
PDGFRB, SOX5, C4orf50, MEGF8, CGAS, OLFM1, VASN, HDAC3, MC3R, COL4A6, ARPIN, EHD2, RNF130, CCDC18, TSEN34, ATRIP, PBK, RBPJ, PKN1, BLTP2, PLEKHA1, ADGRA3, PTPRN, SH3TC2, DAPK1,
HS6ST1, FAM13A, TENM4, DLG3, INSIG1, INPP5B, UST, PAXIP1, USP37, ANLN, CABLES1, DCBLD2, CKAP4, ELL2, PHF20, CSNK2A1, LCLAT1, CDC45, CETN3, MYLIP, CSMD1, RGMB, RMI1, SMARCC2, ASB3,
BRCA2, SLC36A4, MTMR6, MCM10, CSTF2, TNFRSF11B, CENPU, RPAP1, TMEM143, TCIM, SCN3A, SIGIRR, SIX5, PTS, MIS18BP1, CBX5, CLCC1, NRN1, CCDC149, UQCRC2, TAF6, RASIP1, GCFC2, ADGRL2, HEXD,
TFPI, BCL2L12, FGFRL1, KHDRBS2, SBK3, C16orf54, TMEM267, NUDT4, JADE2, SDC4, METTL9, STX1A, TGFB1, SLC15A3, RFWD3, PKD1, SLC25A15, GJD3, CDCA7L, SORL1, TRMT2A, SEPTIN6, SRSF9, CBX6, BGN,
ZDHHC21, TMEM250, XKR5, UBA3, DGCR8, TUSC3, BRIP1, RBP1, WDR82, ATP11C, KLHL23, GUCY1A1, PSTK, MCTP2, ZNF184, TTI1, RGL1, PPP6R1, MAML3, SETD1A, FAM114A1, FBXO31, INAVA, POLA1, TNFAIP2,
CEP68, TWIST2, MID1IP1, CHAF1A, PPWD1, NEURL1B, C1QTNF1, CD276, PAQR7, PLS3, ANTKMT, PRDX4, PRKD3, GTF2E2, EMILIN1, PWWP3A, PCCB, AIG1, MARCKSL1, H3C13, DMRTA1, TIAL1, SPRED1, SLBP, CNPY4,
ARHGAP18, KCTD16, MLST8, CTSL, SLC35B2, TTC3, DNM1, FEM1A, HMGB1, RXRA, TOX4, ZNF213, ANP32E, RGS17, LRRK2, IFITM5, TCF23, FBF1, ANKS1B, TEX51, TOX3, NCAPH, AKT3, PARD3B, MIMS2,
PRKG2, TYMS, BCKDK, ERMP1, IL1RN, ZNF22, P3H1, DENND2A, SPTLC1, FAM20C, CROCC, EPS15L1, ERO1A, BRI3BP, KIAA0040, FBXL19, HJURP, TAOK2, MGAT3, RBAK, MAN2C1, ZMYND19, PGGHG, RNF144B, CLEC5A,
SLC35E1, RSRC2, MAPK8IP1, CTBP1, CHST2, MFGE8, MEF2C, NREP, RBL1, SIN3A, JAG1, DPF1, SLC16A13, TM9SF1, HP1BP3, HAUS5, LOXL3, MRC2, FANCF, SIPA1L2, HEXIM1, EPB41L4B, CP, B4GALNT1, E2F1,
IPO13, PHEX, RDH13, ZNF606, EXTL3, B3GALT6, GFPT1, AMER1, PPME1, DMTN, NR2F2, YIF1B, HR, PRSS36, NUP210, IL1R1, UBE3A, CCHCR1, PPP1R9B, DTL, FGD1, MDH1, TRAPPC13, INSR, DNA2,
WDR41, MOGS, DCAF15, GREM1, PCK2, RNF141, MAP3K5, ATAD5, CD53, DGKD, CLSTN1, UNK, SPC24, KNOP1, CHRM3, DDR2, MBLAC1, SRSF7, ELAPOR1, PRDM16, GNPNAT1, DNMT1, FAM120C, CCNB1, TENM3,
TGFBRAP1, TSEN2, LMO4, KLHL2, CDC42EP1, TMEM167A, MLLT6, IL1RAP, SLC20A2, RGL2, KIF15, WWTR1, MCM4, H3C1, HOXA4, PTGS1, GLIS3, DMTF1, MORC4, MTBP, NPTX1, SPRY2, TOP2A, CPLX2, ZCCHC24,
CEND1, EGFLAM, ZNF532, CDR2, SMS, LCMT1, ZNF526, MAFG, TIMM50, BCL7A, ITFG2, RHOBTB2, PBX2, NET1, NETO2, NDRG4, NCS1, RTKN, RAP1GAP, HHIPL1, SOX2, FKBP4, MCMBP, WFDC8, ADRA1B,
NT5DC2, AP4M1, RMI2, TSLP, FBXO46, ADAMTS4, FGFR1, ITPRID1, HAP1, RCBTB2, ZNF180, SFPQ, P4HA2, CAMKK2, OBI1, CALCRL, TMEM200A, EFR3A, GOLT1B, CASD1, MAGED1, MAZ, RELL1, POLE, SMARCD3,
ZDHHC13, RNF168, ZBTB7C, GPRC5B, SRSF3, GCNT4, RBBP7, PLEKHG5, ITPK1, MYCN, SIPA1, TENT4A, NACC2, PIWIL4, PBX1, POFUT1, TXNDC5, SLC25A10, NOTCH1, SDHB, GPNMB, RGS14, PI4K2B, TYK2, SALL2,
COL26A1, ACTR3B, TSEN15, KDM5C, PLCG2, EPOP, G6PC3, BSN, MAPK11, CENPI, PPP3CC, TNRC6A, HS3ST5, EPHB6, SHKBP1, TLX1, E2F8, DIP2C, STARD7, SMCHD1, ETV6, SYNJ2, SH3GL2, CALM2, ZNF740,
BCL7C, CAPN5, SECISBP2, ZSCAN26, AFP, FN3KRP, BRSK1, RFC4, CTDSPL2, IGFBP4, NUP85, FLRT3, UBE2QL1, OXCT1, RBM10, HAUS8, TMCO4, DDR1, ADGRG1, INTS6, IGSF8, STT3A, IL33R, UGGT2, ACE,
SYMPK, PDIK1L, QKI, HDAC6, POLE2, CD38, PLPP3, KMT5B, IFT80, TBC1D4, NUP153, EDEM1, ING5, CDCA7, SWAP70, ZNF787, NUP62, TMEM132A, SMC2, AK2, SLC29A1, DLL4, CTSF, RBMS3, DEF8,
TUBGCP5, CSAD, LIG3, TRIM35, MBOAT7, TIMP3, CEACAM20, CORO2B, ZFPM1, DOCK1, POMGNT2, NMRAL1, ZBTB35, FBN1, ZDHHC15, SFXN1, CDH19, PICALM, OSBPL6, GAB1, SGO2, ST3GAL1, TRPS1, PKP3, GRAMD4,
ZSCAN22, CD151, NEDD1, ARGLU1, AEBP1, SMO, NUP107, LRPAP1, CDKN2C, CDK17, PROSER3, SEMA3B, ACSL4, PPIL1, DPYS, LRFN4, FNDC3A, GREB1, TARDBP, ARNT2, MBOAT2, POLQ, PARP1, SHMT1, QSOX2,
MTUS1, FOXJ3, SLC22A23, ARSK, FERMT2, C3orf70, FEZ1, CHPF, EML1, SLC19A1, ZNF239, TAGLN2, RFC2, ELP3, KRT77, FOXC2, GEMIN8, STIMATE, CDCA2, FER, RAB27B, FUZ, DCAKD, PRADC1, RAD51AP1,
WDR36, CANT1, INPP5A, DPYSL2, SDHA, GPD1L, NR2F1, ADCY7, CD99L2, FJX1, AOX1, SRSF6, TASOR, ADCK2, NISCH, C5orf24, ZFAND4, SESTD1, ARF3, MEIS1, NCAPG, RCOR2, ZMYM3, THAP12, NPAS3,
LIPT2, P4HA1, TPCN2, NUP88, AMOTL1, TONSL, MRAS, CLSPN, ITGA6, SPTY2D1, YAE1, NAXD, CFAP20, SSBP4, HAUS1, ZNF865, ABCB6, PGAP1, PIH1D1, FKRP, ARL6IP6, CORO2A, PTDSS1, APCDD1, FOXJ1,
SRSF4, FAM20B, ANGPTL2, GALNT15, EDIL3, CHD3, RHOJ, AURKB, EPS8, TELO2, SLC2A1, ZNF639, SLC5A3, APH1B, LMO1, LHX6, TRIM27, RSAD1, LRRC75B, SOX4, HASPIN, PLXNA3, DDX11, SINHCAF, AGAP3,
EXO1, ADRA1D, TPBG, RCC2, KIF22, FMOD, GDPD2, POT1, LDLR, CNNM3, TUBGCP2, TAMM41, TSHB, DUT, CDK1, WDR76, LMNB2, TSPAN14, VASP, TPST1, TXNDC12, TGDS, BORA, ZNF507, RIPK3,
BCL6B, DLGAP5, BMP2, STIM1, CBX3, USF2, PRIM1, ETV4, COL5A1, HECW2, VCAM1, DUSP4, MAPK10, NICOL1, HTR1B, C1orf74, FAAP100, TENT2, ATF5, F13A1, CTPS2, DEPDC1B, TSPAN3, PLXNC1, ATP8B2,
NWD1, FZD1, LAMC1, ATP1A1, STARD5, LRP8, ST8SIA1, MCM6, ADGRL1, PKN3, PYCR1, COL16A1, PCYOX1L, POFUT3, TIPIN, ACTR8, G2E3, CXCR4, SIX1, TMEM39A, UNC5B, MITF, NKAIN1, GRIK2, SERINC2,
FOXL1, TEAD2, DPY19L1, CD320, AHDC1, PRICKLE2, ZCCHC4, DOK1, PIEZO2, FLT1, NCAM2, TAFAZZIN, MSH3, MFSD12, TBC1D1, DENND6A, ITGA7, TRMT2B, CDK2, MRPL53, DUSP6, UACA, ABCG2, SP4, SPATS2,
EMC10, PDLIM2, SSBP2, LRIG1, ETS2, SRSF10, TM9SF2, KATNAL1, BUB1B, COL6A2, ERCC6L, FHIP1B, PALD1, ADPRH, ABHD17C, TRA2B, FBXO5, CLU, PRKCZ, ACAA2, CCND1, TXLNA, LIPG, POGLUT2, PPP1R26,
NLRP10, FANCI, CALU, CCDC68, MCM2, KIAA1549, GPR149, MTF2, KRT15, SLC71A2, EGLN3, ASPA, RASA1, INPPL1, KIF11, OPHN1, FGF2, DMPK, U2AF2, ARHGEF39, POU6F1, TMEM65, SLC67A2, PRXL2C, CREB1,
CNTNAP1, COMMD10, NT5E, GRWD1, GPR137, ATF6B, DAB2IP, GOLIM4, NUF2, TMEM170B, PRKCB, DLG4, PIK3R1, NOTUM, HDGFL3, SRSF1, KDM2B, GPR180, MYO1B, HMGN2, ZBTB45, PRC1, AUTS2, DIPK1B, SLC1A4,
RGMA, ZBTB18, LBR, ZNF316, POGK, CD9, CPQ, SIGLEC15, CHSY1, SLC30A4, NRM, E2F3, NONO, CDC7, SGCB, NMNAT2, GUF1, ADAMTS10, CTSH, HNRNPR, IDH2, COQ9, SLC25A32, ERGIC2, INAFM1,
ABRAXAS1, RNF182, TMEM164, TOMM40, IRS1, TFAP4, ZCCHC8, ARHGEF40, BUB1, LSM8, PECAM1, EGR3, ST6GALNAC6, NEDD9, NCAPD3, SH2B3, JUP, CSRP2, EML4, ATP2B3, RPS6KA6, TMX1, SKA2, PTOV1, CAND2,
ABHD10, CX3CL1, FZD6, KLHL25, AUH, CCDC85C, KDELR2, EIF4E3, PEX7, ANO6, PADI1, FBXL14, CBX2, UHRF1, DNAH2, PPIP5K2, CHTF18, PSMA1, LAD1

Study: GSE166315
Link: https://rummageo.com/term-search?q=GSE166315
